Organism: Homo sapiens
Source: Enrichr library LINCS L1000 Chem Pert
Set type: genes differentially expressed after treatment with a drug or compound
Resource: https://clue.io/

Up-regulated or higher (86):
ACTL6B, ADAMTS7, ADCYAP1, AK2, ALDOC, AMDHD2, ANAPC5, AOX1, APBA1, ARHGAP28, ARHGAP33, ARHGAP35, ARID5B, ARL6IP1, ATG13, ATN1, ATP6V0C, ATXN10, BATF, C11orf71, C5, CA12, CACYBP, CALU, CBFA2T2,
CCDC59, CCNH, CCR9, CD3G, CD4, CD40, CD44, CDH3, CDK13, CHKB, CHRDL1, CLCN7, CYTH1, DEFB1, DLGAP4, DSG2, DTNA, EN1, FAIM, FGA, FOXC2, FRY, FRZB, GABBR2, GLRX,
GNB5, GOLGA1, GRM5, GSTZ1, HAVCR1, HDGFL3, HEMK1, HNF4G, HOMER2, IGHA1, IREB2, KIF18B, LAP3, NAXD, NOTCH1, NQO2, NR3C1, OSBPL7, PDS5A, PGR, PHKB, PPP1CA, PPP2R5A, PRCP, PRL,
QKI, RANBP9, SCARB1, SLC1A4, SMYD3, TAX1BP1, TG, TRIM13, UTP14A, ZNF821, ZNF83

Down-regulated or lower (47):
FRMPD4, ZNF783, COX7C, FPGS, ATP6V0A1, MBNL1, CAPRIN1, TIMCC, CENPC, ZNF79, FAM89B, OGT, ZNHIT2, RSRP1, IDH2, IKBKB, DKC1, AP3D1, PTPN21, EPS8, STUM, KLK10, FAM135A, DENND5B, NR2F6,
NOLC1, DAXX, WASHC3, PSME1, EIF3M, HEY1, ZNHIT6, CD8B, ZNHIT3, NPBWR2, DRD1, FAM234B, RETREG2, HCG4B, MIIP, ATAD2, ARHGAP25, IKBKE, DOCK6, IPO13, ITGB3, EML3

Set: CPC014 HCC515 6H-c3930-10.0
